Rnaseq Protected Bap1 Mesc GSE120413 2
Mus musculus, Enrichr library RNAseq Automatic GEO Signatures Mouse

Study: GSE120413
Set type: genes differentially expressed between conditions of a GEO RNA-seq study

Up-regulated or higher (250):
Acta1, Acta2, Aen, AI413582, Ak1, Akap12, Akap19, Akap8l, Alox5, Ano3, Anp32a, Anxa8, Apex1, App, Aqp3, Arfgef2, Arl8a, Atp6ap1, Atp6v0b, Atp6v0c, Atp6v1a, Atp6v1g1, Atxn2, Bax, Bbc3,
Bcas3, Bend7, Bhlhe40, Bhlhe41, Bin1, Birc5, Brd4, Brsk1, Btg1, Ca13, Calcoco1, Cald1, Ccng1, Cd68, Cd81, Cdh2, Cdkn1a, Cds1, Cds2, Chd2, Clcn5, Col2a1, Cox6b2, Cpne1, Cpt1c,
Crtac1, Ctsa, Ctsd, Ctsl, Ddit3, Dhx16, Dkc1, Dll1, Dmd, Dmtn, Dock1, Dpp7, Dpysl3, Dscaml1, Dtna, Dyrk1b, Eda2r, Egfr, Elobl, Ephx1, Ercc5, Erdr1x, Esrrb, Exoc4, Fbh1,
Fgf17, Flg, Fjx1, Fn1, Foxo3, Fuca2, Gab2, Gabarap, Gabarapl1, Galnt6, Gata2, Gdi1, Gli2, Glmp, Gm7972, Gng3, Grb10, Grn, Gsk3b, Gstt2, Gtf2i, H1f0, H1f2, H2ac25, Hck,
Hes1, Hexa, Id2, Ide, Idua, Igf2bp2, Impact, Irs2, Bri3, Jam2, Jun, Kank2, Kansl1, Kidins220, Kif1a, Kirrel1, Lamp1, Lamtor1, Lima1, Limd2, Lpin1, Lrp2, Lrrc28, Ltbp1, Man2b1,
Map1b, Map4k4, Mbd6, Mcoln1, Mfsd1, Midn, Mnt, Mov10, Msi2, Msn, Mtmr3, N4bp2l1, Naga, Nbr1, Ncam1, Neo1, Neu1, Nnat, Npc2, Nrcam, Ntn1, Ogdhl, Patl1, Pdgfa, Pdgfc,
Perp, Pfkfb3, Pgs1, Phf21a, Phf3, Phlda3, Pik3ip1, Pip4p1, Pitpnc1, Pld3, Plk2, Pls3, Pltp, Plxdc2, Pmaip1, Pmm1, Prcp, Prph, Prrc2b, Psrc1, Ptch1, Ptprk, Ptprs, Ptprt, Rab3il1,
Raet1e, Rcbtb1, Renbp, Rere, Rhbdd1, Rnf144a, Rnf169, Rpl15, Rragd, Rrs1, Scpep1, Scrn1, Sec16a, Sema3e, Serpine2, Sgpl1, Spp1, Slc12a6, Slc25a36, Slc2a3, Slit2, Sox4, Spc24, Spg11, Spsb1,
Stau2, Stmn2, Susd6, Syngr2, Synm, Syp, Tagln, Tbx3, Tcf12, Tcn2, Tfdp2, Tgm2, Thbs1, Tm7sf3, Tmc6, Tmem106b, Tmem43, Tnfrsf10b, Tpm1, Tpp1, Tprg1l, Trak1, Trap1a, Trim32, Trp53i11,
Tsc1, Tspyl1, Tuba1a, Tubb2b, Uap1l1, Ube2h, Ubxn4, Uhrf2, Usf2, Usp11, Utrn, Vcan, Vgf, Vim, Vmac, Washc2, Wdr81, Wls, Ypel3, Zfp365, Zfp750, Zfp941, Zfyve1, Zmat3, Zswim8

Down-regulated or lower (250):
Gpd2, Apela, Nherf1, Chchd2l2, Pde4a, Gm17132, Ift46, Pgap6, Pla2g5, Umps, Dnmt3b, P4hb, Ssc4d, Myh14, Pycr1, Pvr, Magea9, Ppa1, Plvap, Podxl, Slc1a3, Tcf15, Prx, Tuba4a, Tfpi,
Mt1, Calm1, Arrdc2, Cd276, Rasip1, Nip7, Gstm2, Spry4, Fth1, Mast3, Smagp, Obsl1, Smarca4, Epas1, Gemin5, Capg, Crybg2, Ddx39a, Srl, Uso1, Plet1, Pck2, Chmp4c, Psme1, Eif4a3,
Fgf4, Plec, Wdfy1, Tex15, Slc16a3, Bcl2, Itga6, Ldha, Jak3, Wfdc2, Timp2, Ryr1, Tdrd12, Mat2a, Pfkm, Slc5a5, Heatr3, Cfdp1, Nup133, Steap2, Lgmn, Plekha2, F2rl1, Col4a2, Cdyl2,
Cubn, Slc25a40, Pdk1, Gcsh, Dido1, Tjp3, Blvrb, Gpx2, Ano8, Irf2bpl, Lama1, Gm14391, Dus1l, B4galt1, Etv5, Sigmar1, Rhox5, Slc38a10, Bst2, Lmna, Epb41l1, Hspd1, Dsg2, Ptgr1, Pfkl,
Cbx2, Cldn6, Cyb5b, Utf1, E2f4, Liph, Rhox6, Bmp4, Plcd1, Trim25, Sptbn4, Tbc1d9, Htra1, Kirrel2, Hsd17b11, Engase, B4galt6, Oplah, Ccne1, Tnk1, Fkbp11, Rtn2, Hif3a, Rasgrp4, Aplp1,
Sh3tc1, Grhl2, Slc44a2, Ppp1r10, Ca4, Syk, Def8, Bspry, Plod1, Usb1, Zbtb32, Ccnd3, Nav1, Gab1, Kcnk6, Urb2, 2310022B05Rik, Acsl5, Clstn3, Mrpl12, Stk38, Lmtk2, G3bp2, Mpzl2, Hspb1,
Fanca, Cdh3, Shmt2, Dgkz, Bin2, Dusp9, Plcg2, Odc1, Dhodh, Scd1, Erbb3, Gm42927, Etv4, Grb7, L1td1, Gps1, Mycn, Slc29a1, Zc3hav1, Tet1, Col4a1, Tfrc, Enpp3, Polr1b, Gm17131,
Slc7a5, Dnmt3l, Phlda2, Pgm1, Fasn, Mkrn1, Psme2, Etnk1, Zfp57, Acsf2, Capns1, Rnf213, Rigi, Plaur, Pramel13, Prkar2a, Igsf8, Arrb1, Hip1, Vill, Krt7, Nr4a1, AU015836, Sack1h, Nlrp12,
Gldc, Nlrp4f, Myrf, Akr1b1, Zfp217, Bend3, Des, Dusp6, 2610528J11Rik, Piwil2, Sh3gl2, Cadm4, Lrp11, Abcb10, Ak2, Dok2, Rassf3, Sparc, Slc26a2, Pgd, Chpf, Ak4, Ap1s3, Pipox, Cripto,
Olig1, Slc37a1, Naprt, Deptor, Actn3, Carm1, Exoc3l, Rbpj, Impdh1, Qprt, Slc38a4, Dnmt3a, Tbc1d16, Syde2, Dppa3, Mcl1, Slc39a4, Mt2, Adcy3, Ripk3, Kars1, Kifc3, Dppa5a, Rfng, Tgm1
